# Myeloid Aml Knockdown Tet1 GSE116548 1

Organism: Mus musculus
Source: Enrichr library RNAseq Automatic GEO Signatures Mouse
Set type: genes differentially expressed between conditions of a GEO RNA-seq study

Up-regulated or higher (250):
Abca4, Abcb1b, Ablim1, Adgra3, Adgrg1, Adgrg3, Adgrl1, Aff3, Ahcyl, Ak3, Alg2, Angpt1, Arap3, Asprv1, Atp2b4, B4galnt4, Bahcc1, BC100530, Bcl2, Bcl7a, Btnl9, Bzw2, Cand2, Capn5, Carmil2,
Cbfa2t3, Cbx1, Ccnb1, Ccnd1, Cd27, Cd48, Cd96, Cdca5, Cdca7, Cdk4, Ceacam10, Celsr1, Cenph, Cep68, Chd3, Cmah, Cracd, Ctla2a, Cuedc1, Cul7, Cxxc5, Cyfip2, Cyp11a1, Dapp1, Dctpp1,
Ddx11, Dipk1b, Dnajc6, Dnmt3b, Dtl, Dtymk, Dusp4, Dut, Egfl7, Eif1ax, Entpd5, Epb41l4b, Erg, Etv4, Exo1, Ezh2, F2r, F2rl3, Fam117a, Fam169a, Fam20a, Fbxo9, Fkbp4, Flnb, Flt3,
Fut8, Fyn, Gata2, Gcat, Gem, Gfi1b, Gimap5, Gm5940, Gna15, Gtse1, Gzmb, H3c2, Haus4, Heg1, Hexa, Hip1r, Hmga2, Hmgb3, Hmgn1, Hmgn5, Igf1r, Igfbp4, Il18r1, Il1r1, Impdh2,
Inka1, Ipo11, Iqgap2, Islr, Itga2b, Itih5, Jade2, Kcnk5, Kcnn4, Kif17, Klhl23, Kmt2a, L2hgdh, Lax1, Lratd2, Ltf, Lvrn, Mad2l1, Maml3, Map7, Mc5r, Mcm10, Mcm7, Mcpt8, Mdfi,
Mecom, Meis1, Metrn, Mex3a, Mfng, Msh2, Msh5, Msh6, Msi2, Mtfr2, Muc13, Mycn, Myl10, Myl6b, Ndc1, Nedd4, Nme4, Nmral1, Myc, Nutf2-ps1, Olfm4, Padi4, Pafah2, Pank1, Pask,
Pbk, Pcgf6, Pdp1, Pglyrp2, Phka1, Pidd1, Pitpnc1, Pls3, Podnl1, Pold1, Pole, Ppp1r13b, Prkd2, Prmt1, Prps1, Psg17, Psip1, Ptch1, Ptprcap, Rab37, Rab38, Rab44, Ramp1, Rapgef3, Rbbp7,
Rcn1, Rcor2, Repin1, Reps1, Rgs12, Ripor1, RP23-325D10.3, Rpn1, Rundc3b, Runx3, S100a6, Sapcd2, Satb1, Scin, Septin1, Septin6, Serpina3f, Serpina3g, Sh2d5, Shank3, Shmt1, Sinhcaf, Sipa1l1, Sirt3, Skida1,
Slain1, Slc22a23, Slc48a1, Slco3a1, Smad3, Smo, Sms, Snn, Sox4, Spint2, Spns2, Spns3, Srpk1, Stfa2, Stfa2l1, Stfa3, Stmn1, Stxbp5, Susd1, Tal1, Tbxa2r, Tcaf1, Tfr2, Tgif2, Tgtp1,
Thy1, Tipin, Tjp1, Tjp2, Tmem176b, Tnik, Tpm1, Trim37, Ttc39b, Tuba8, Twnk, Usp39, Vamp5, Vcan, Vezf1, Wdr12, Xndc1, Zbtb12, Zbtb16, Zc3hav1l, Zdhhc8, Zeb1, Zfp507, Zfp704, Zmynd11

Down-regulated or lower (250):
6430548M08Rik, AB124611, Abca13, Abcc3, Abcd2, Adam17, Adam9, Adgre1, Ahnak, Ahr, AI607873, AIM1, Aldh1l1, Aldh3b1, Aldoc, Ambp, Anxa4, Anxa5, Aplp2, Arhgap26, Arhgef11, Arrdc4, Asah1, Atp11a, Atp6ap1,
Atp6v1b2, Atp7a, Atrnl1, B2m, Bach1, Bst1, Btg1, C3, Camk2d, Ccr1, Ccr5, Cd14, Cd200r1, Cd300lb, Cd300lf, Cd302, Cd33, Cd38, Cd68, Cd93, Cfap251, Cfh, Cfp, Clec4d, Clec4n,
Clec5a, Clec7a, Cpq, Csf1r, Cstb, Ctns, Ctsa, Ctsb, Ctsc, Ctsl, Ctss, Cybb, Cyp4f16, Ddhd1, Ddi2, Dgat1, Dhrs3, Dmkn, Dnhd1, Dock7, Dpep2, Dse, Dusp22, Dusp3, Lbp,
Emb, Erlin1, Evi2a, Evl, F13a1, F7, Fblim1, Fbxl5, Fcgr3, Fcgr4, Fcgrt, Fgd6, Fgr, Fn1, Foxj2, Fry, Gcnt1, GM14548, Gm15931, Gm5150, Gns, Gpcpd1, Gpnmb, Gria3, Gsap,
Gsn, Hfe, Hp, Ifi209, Ifih1, Igsf6, Ikbke, Il13ra1, Il6st, Il7r, Inpp5a, Irak2, Irf8, Itga1, Itgam, Itgb2, Kdm7a, Klf3, Klf4, Lamp1, Lgals3, Lilrb4a, Lilrb4b, Lipa, Litaf,
Lpp, Lpxn, Lrp1, Lrrc25, Lyn, Lyz2, Macir, Mdfic, Mef2a, Mfsd1, Mical3, Milr1, Mmp12, Mpeg1, Mrc1, Ms4a6c, Ms4a6d, Msr1, Mst1, Psap, Mtm1, Myadm, Myo1f, Myof, Naaa,
Naga, Naip2, Naip5, Nat8l, Neu1, Nfil3, Nlrc4, Nlrp3, Npc1, Ear2, Nrg1, Nxpe5, Otulinl, Parp12, Pea15a, Picalm, Pik3r5, Pik3r6, Pilra, Pira1, Pira13, Pira2, Pirb, Plcb1, Pld2,
Pld3, Pld4, Plod1, Plod3, Plxdc2, Pnpla8, Pou2f2, Ppm1h, Ppt1, Ppt2, Prune2, Rab32, Raet1e, Rap1b, Rbms1, Rassf4, Rnase2a, Rnd3, Rnf144b, Rnf149, RP24-176A1.3, Samhd1, Scarb2, Scpep1, Sdc1,
Sdc3, Selenop, Serpinf1, Sgms2, Sgpl1, Spp1, Sh2d1b1, Sirpa, Sirpb1a, Slc16a3, Gda, Slc37a2, Slc44a1, Slpi, Snx7, Soat1, Socs3, Xdh, Sorl1, Sort1, Stard9, Stat6, Stom, Sumf1, Susd6,
Tcf7l2, Tcn2, Tfec, Tgfbi, Tgfbr2, Thbs1, Themis2, Tlr7, Tlr8, Tmem106a, Tmem9b, Tnfrsf1b, Tnfsf14, Tpd52, Tpm4, Tpp1, Trem2, Trps1, Tulp4, Ugt1a7c, Vps13c, Vsir, Wfdc17, Zdhhc9, Zeb2

Study: GSE116548
